# BRD-U44618005_-666_A375_6.0_h_10.0_um

Organism: Homo sapiens
Source: Harmonizome dataset LINCS L1000 CMAP Signatures of Differentially Expressed Genes for Small Molecules
Set type: small molecule perturbation
Association: gene-small molecule associations by differential expression of gene following small molecule perturbation
Measurement: gene expression by L1000 assay

Increased expression (72):
- CLIC4 (CLIC family member 4)
- PLIN2 (perilipin 2)
- MUC5B (mucin 5B, oligomeric mucus/gel-forming)
- TFPI (tissue factor pathway inhibitor)
- FADS1 (fatty acid desaturase 1)
- RARRES1 (retinoic acid receptor responder 1)
- GLUL (glutamate-ammonia ligase)
- CX3CL1 (C-X3-C motif chemokine ligand 1)
- GNAS (GNAS complex locus)
- SRPX (sushi repeat containing protein X-linked)
- GPC3 (glypican 3)
- NMU (neuromedin U)
- PHKA1 (phosphorylase kinase regulatory subunit alpha 1)
- SERPINA3 (serpin family A member 3)
- STAT1 (signal transducer and activator of transcription 1)
- MAGEA12 (MAGE family member A12)
- PLPP3 (phospholipid phosphatase 3)
- ATP1B3 (ATPase Na+/K+ transporting subunit beta 3)
- CFD (complement factor D)
- C14orf132 (chromosome 14 open reading frame 132)
- AQP3 (aquaporin 3 (Gill blood group))
- RAB4A (RAB4A, member RAS oncogene family)
- TOX (thymocyte selection associated high mobility group box)
- MAPT (microtubule associated protein tau)
- BEX1 (brain expressed X-linked 1)
- MT1H (metallothionein 1H)
- ZMIZ1 (zinc finger MIZ-type containing 1)
- SCUBE2 (signal peptide, CUB domain and EGF like domain containing 2)
- CEMIP2 (cell migration inducing hyaluronidase 2)
- TNS1 (tensin 1)
- CAPG (capping actin protein, gelsolin like)
- RPL37A (ribosomal protein L37a)
- WFDC2 (WAP four-disulfide core domain 2)
- SYNM (synemin)
- SFRP1 (secreted frizzled related protein 1)
- CA2 (carbonic anhydrase 2)
- SLC1A4 (solute carrier family 1 member 4)
- DDIT4 (DNA damage inducible transcript 4)
- INSIG1 (insulin induced gene 1)
- MAGEA3 (MAGE family member A3)
- SCCPDH (saccharopine dehydrogenase (putative))
- PCK2 (phosphoenolpyruvate carboxykinase 2, mitochondrial)
- MT1X (metallothionein 1X)
- CXCL14 (C-X-C motif chemokine ligand 14)
- ODAM (odontogenic, ameloblast associated)
- CTSA (cathepsin A)
- RFX5 (regulatory factor X5)
- NES (nestin)
- CYBA (cytochrome b-245 alpha chain)
- GBP2 (guanylate binding protein 2)
- MAOB (monoamine oxidase B)
- MT1G (metallothionein 1G)
- PRAME (PRAME nuclear receptor transcriptional regulator)
- CTSL (cathepsin L)
- VAT1 (vesicle amine transport 1)
- FABP5 (fatty acid binding protein 5)
- IL2RG (interleukin 2 receptor subunit gamma)
- MAPKAPK2 (MAPK activated protein kinase 2)
- MAGEA6 (MAGE family member A6)
- IL17RB (interleukin 17 receptor B)
- RALGDS (ral guanine nucleotide dissociation stimulator)
- CHPT1 (choline phosphotransferase 1)
- PTGES (prostaglandin E synthase)
- NFIL3 (nuclear factor, interleukin 3 regulated)
- DMBT1 (deleted in malignant brain tumors 1)
- RBP4 (retinol binding protein 4)
- MOXD1 (monooxygenase DBH like 1)
- A2M (alpha-2-macroglobulin)
- DUSP4 (dual specificity phosphatase 4)
- AKAP12 (A-kinase anchoring protein 12)
- PEBP1 (phosphatidylethanolamine binding protein 1)
- COCH (cochlin)

Decreased expression (71):
COL10A1, PAICS, KCTD12, PAWR, CCN2, PLXNC1, PRSS23, RBM3, GADD45B, MMP9, VCAN, LAPTM4B, CCND1, MRTO4, DUSP6, 1060P11.3, UBE3C, MICAL2, CYTIP, SELENBP1, IGKV4-1, OLFML2A, THBS1, HES1, PON2,
GLIPR1, H2BC8, PMM2, CASP1, CLDN3, SNAI2, HMGA2, ENDOD1, TPM1, SORL1, C6orf62, PPL, JCHAIN, MMP10, SEMA3C, DKK3, ZKSCAN1, HLA-DRB1, AMIGO2, DIPK1A, CAST, CCN1, GRIA2, TM4SF1, CPA3,
GMPR, VAMP8, SMAD3, CD24, RNASE1, IGF1, TLR4, S100A2, HLA-DPA1, HAT1, GALNT3, SPON1, RANBP1, IGHM, FOSL1, HLA-DRA, CEACAM6, CRK, DLC1, SFRP4, EREG
